Organism: Homo sapiens
Source: Harmonizome dataset Tahoe Therapeutics Tahoe 100M Perturbation Atlas
Set type: drug perturbation
Association: gene-drug perturbation associations by differential expression of gene following drug perturbation
Measurement: gene expression by RNA-seq

Increased expression (100):
IGF2, SERPINA1, HSP90AB1, SERPINA3, CCL20, FBF1, RTN4, FNDC3B, HSPD1, PLIN2, NFKBIA, ARHGAP9, ITGAV, CTNNA1, SOD2, MRTFA, TXNRD1, TNFAIP3, RPS6, NPM1, SVIL, MAP4K4, DYRK1A, PHLDA1, NRIP1,
CRY1, RPL3, HNRNPD, JMJD1C, BCL2L1, WDR43, AKAP12, PTBP2, FAT1, GOLGA4, HIF1A, ACTR3, MDM2, BIRC3, NFKB1, ZFAND3, NFAT5, EEF2, RNF24, PCCA, GPAM, TRAM1, EPB41L2, ARL5B, USP3,
RNF19A, AHSG, PUM2, ACSL5, IFNGR1, CLINT1, LUZP1, MEF2A, DIAPH1, PAFAH1B1, TFG, PPP2R2A, UBE2D3, GSPT1, PAPOLA, PIAS1, SREK1, TOMM20, VEGFA, EGLN1, OPTN, ELOVL5, B2M, TRAPPC10, PTEN,
ZFP36L1, SAMD8, IL6ST, RBM17, AFF4, MAGT1, RBPJ, ZEB1, SENP6, YTHDC1, RPL21, FXR1, GPBP1, DTNA, NCKAP1, NBAS, MAP3K2, POTEF, HSPA9, MNAT1, CCNY, CUL3, PSME4, CAPZA2, DDAH1

Decreased expression (100):
FN1 TPT1 ERRFI1 PLCB1 GPC6 MT2A SAMD4A RERE GPC3 EXT1 TM4SF1 EHBP1 FRMD5 PEG3 RNF213 DOCK4 CHST15 MAML2 TFPI RUNX1 ACSL4 PTTG1IP ITPR2 IGF1R TRIO
DSPP TIMP1 ZMYND8 AHNAK SMAD3 ROCK2 ATXN1 AGAP1 DNAH17 INTS6 RALGAPA2 MAGI2 GMDS H1-0 ZBTB20 PTPRK HSPA5 MAN1A1 ASAP2 TBC1D22A NKD1 FMNL2 NPAS2 HDAC4 DST
PTCHD4 GNAS ATP10A GAPDH ASPH RPS24 RPS27A KDM4B RPLP1 PDLIM5 PDGFB PTPRF PRELID2 SBF2 MALT1 ST6GAL1 SOX5 IRF2BP2 ITGA2 ATP11A SPSB1 SOS1 SORL1 NABP1 DHRS3
P4HA1 ZNF638 ATF7IP2 ARID1B APOA2 LRMDA PTPRN2 PARP14 PRKCA POLR2A NDRG1 GCC2 DYNC1H1 EPAS1 RAI14 ANKRD1 OSMR PHF3 PARP4 RPL12 TNFSF14 IGF2R RALY RIGI PLOD2

Set: Benproperine (phosphate)_HepG2/C3A
Benproperine (phosphate) perturbation in HepG2/C3A cell line (Tahoe Therapeutics)
